Organism: Homo sapiens
Source: Harmonizome dataset CM4AI KOLF21J CRISPRi Gene Perturbation Atlas
Set type: gene perturbation
Association: gene-gene perturbation associations by differential expression of gene A following perturbation of gene B
Measurement: gene expression by RNA-seq

Increased expression (229):
OASL, KRT20, TOMM20L, IQCJ, UMOD, PDZD9, CDKN2B, OR2J3, RALGAPA1, PDE7B, PAX6, PKP1, PCDHB8, FOXD1, ELAVL4, RGS9BP, SZRD1, KBTBD13, USH1G, SLFN11, LY86, HTR6, ZNF503, LILRB3, ASB12,
OLFM4, MPL, MYO16, CPLX4, OR2B11, MYL4, TPPP, OIT3, SGCA, PCDHGA12, SOST, DIO1, CRYGC, GABRA6, ADAD2, PECAM1, UBE2U, CXCL2, ADAMTSL5, GUCY2F, TTLL2, OC90, GNRH1, CD22, ACKR5,
HAO2, PCDHGA9, PLN, FIMP1, IQCF1, HR, CYLC1, LY6H, ABCA9, GATA5, GIPC3, TMEM275, EPCIP, LY6S-AS1, H2BK1, PNMA8C, CD8B2, MCTS2, AKAIN1, SEPTIN12, GARIN1A, UPK3BL1, NDP, SDR16C5, LTB,
SIM2, MSX2, MSX1, LOC124905976, IDO2, GOLGA6L4, SCN10A, DAO, NXPE1, TRIM67, OR2A14, TLR6, WNT9B, PLEK2, FMR1NB, SAMD11, OPN4, UTS2, PRR4, CREB3L3, C1QL2, CFAP45, PTGDR2, AMIGO3, NACA2,
CRYBB2, NANOGNB, HOGA1, TAS2R50, SLC6A17, HAVCR1, SLC11A1, DDI2, C2CD4B, KLHL1, EFCAB3, POF1B, EMP1, LRRC43, CCL27, KCNK9, GAB4, NIM1K, OR56A4, SUPT20HL1, CST9, PCDHGA2, FOXE3, CTSS, PLCD4,
GCGR, GPR149, SERPINB5, GPRC6A, LRRN4, SMPD1, EVI2B, TMEM31, NT5DC4, LRRC15, AGXT2, KCNN4, ISL1, TEKT1, ZCCHC12, P2RX2, KLK14, KLK11, EGR2, NLRP14, TMEM150B, CARD9, PLGLB2, PIK3C2G, SLC38A11,
TGM7, APOL1, SLC51B, RTN4RL1, CCNO, LYZL2, ASCL5, AHSG, TRAF3IP3, PYHIN1, OR6B1, ZP2, GBA3, PAG1, IER5L, TCN1, SIAH3, OTX1, SPON2, FAM47E, SAYSD1, GPRASP2, VWC2L, OR2F1, AQP3,
GSTK1, ZBTB7C, UBR5, DSG2, TVP23B, CD200R1L, PRDM12, LRFN5, TMEM230, DEUP1, RRAS2, PER2, MOCS2, RUFY2, PPP1CC, POU5F1, ARMCX1, YBX3, TRIM5, ZBTB17, CFAP141, TPGS1, RNF157, AMER1, PAMR1,
FXR2, MPG, CCDC102B, ZNF468, RGPD4, SLC1A1, PPFIBP2, MAGEE1, TARDBP, C4orf46, NEURL1, RGPD8, CAMK2N1, DGKB, SYN2, CASKIN2, CREB1, TRMT13, TIMMDC1, OSTF1, MTX1, CBLL1, BMPR1A, FNDC5, SMIM38,
ETNPPL, ZBED6, TUBA4A, TTLL13

Decreased expression (109):
- SLC39A11 (solute carrier family 39 member 11)
- P2RX7 (purinergic receptor P2X 7)
- NCR3LG1 (natural killer cell cytotoxicity receptor 3 ligand 1)
- IZUMO3 (IZUMO family member 3)
- KRTAP5-11 (keratin associated protein 5-11)
- CATSPERT (catsper channel auxiliary subunit tau)
- ZNF471 (zinc finger protein 471)
- SCARA5 (scavenger receptor class A member 5)
- NLRC4 (NLR family CARD domain containing 4)
- SCRG1 (stimulator of chondrogenesis 1)
- HSPB2 (heat shock protein family B (small) member 2)
- LPAR5 (lysophosphatidic acid receptor 5)
- RAMP1 (receptor activity modifying protein 1)
- STOML1 (stomatin like 1)
- PRR29 (proline rich 29)
- PRSS21 (serine protease 21)
- KCNRG (potassium channel regulator)
- ZNF396 (zinc finger protein 396)
- TAL2 (TAL bHLH transcription factor 2)
- SLC16A8 (solute carrier family 16 member 8)
- NME5 (NME/NM23 family member 5)
- PSORS1C1 (psoriasis susceptibility 1 candidate 1)
- GABRR1 (gamma-aminobutyric acid type A receptor subunit rho1)
- CAGE1 (cancer antigen 1)
- DRD2 (dopamine receptor D2)
- OR4D1 (olfactory receptor family 4 subfamily D member 1)
- MAP6D1 (MAP6 domain containing 1)
- GPR37L1 (G protein-coupled receptor 37 like 1)
- ASIC4 (acid sensing ion channel subunit family member 4)
- C20orf144 (chromosome 20 open reading frame 144)
- FERMT3 (FERM domain containing kindlin 3)
- EMILIN3 (elastin microfibril interfacer 3)
- REC114 (REC114 meiotic recombination protein)
- TENT5C (terminal nucleotidyltransferase 5C)
- GPRASP3 (G protein-coupled receptor associated sorting protein family member 3)
- SEZ6L (seizure related 6 homolog like)
- LIX1 (limb and CNS expressed 1)
- RBM15B (RNA binding motif protein 15B)
- NECAP1 (NECAP endocytosis associated 1)
- CLDN20 (claudin 20)
- PMVK (phosphomevalonate kinase)
- BSPRY (B-box and SPRY domain containing)
- MKRN2OS (MKRN2 opposite strand)
- EFNB1 (ephrin B1)
- INTU (inturned planar cell polarity protein)
- GALC (galactosylceramidase)
- RAPGEF5 (Rap guanine nucleotide exchange factor 5)
- AKR1C3 (aldo-keto reductase family 1 member C3)
- HPS5 (HPS5 biogenesis of lysosomal organelles complex 2 subunit 2)
- RNF123 (ring finger protein 123)
- CASZ1 (castor zinc finger 1)
- DPRX (divergent-paired related homeobox)
- CCDC93 (CCC complex scaffolding subunit CCDC93)
- RHBG (Rh family B glycoprotein)
- RPL38 (ribosomal protein L38)
- RFC2 (replication factor C subunit 2)
- TBX22 (T-box transcription factor 22)
- LTC4S (leukotriene C4 synthase)
- PDLIM7 (PDZ and LIM domain 7)
- TP53INP2 (tumor protein p53 inducible nuclear protein 2)
- PPP1R1A (protein phosphatase 1 regulatory inhibitor subunit 1A)
- NR2C2AP (nuclear receptor 2C2 associated protein)
- C3orf49 (chromosome 3 open reading frame 49)
- TMEM184A (transmembrane protein 184A)
- SLC17A6 (solute carrier family 17 member 6)
- CRLF2 (cytokine receptor like factor 2)
- HCLS1 (hematopoietic cell-specific Lyn substrate 1)
- RAB36 (RAB36, member RAS oncogene family)
- RNF32 (ring finger protein 32)
- FRMD4A (FERM domain containing 4A)
- ZFP36L2 (ZFP36 like 2 zinc finger CCCH-type)
- GAB3 (GRB2 associated binding protein 3)
- PRPH2 (peripherin 2)
- ASTN2 (astrotactin 2)
- NPIPB5 (nuclear pore complex interacting protein family member B5)
- ZCCHC18 (zinc finger CCHC-type containing 18)
- DPH1 (diphthamide biosynthesis 1)
- VSTM4 (V-set and transmembrane domain containing 4)
- GIT2 (GIT ArfGAP 2)
- SMYD3 (SET and MYND domain containing 3)
- MYRF (myelin regulatory factor)
- SMAD3 (SMAD family member 3)
- ZNF668 (zinc finger protein 668)
- LOC122455342 (testis-specific serine/proline-rich protein)
- VWA2 (von Willebrand factor A domain containing 2)
- AP1S1 (adaptor related protein complex 1 subunit sigma 1)
- TBC1D22B (TBC1 domain family member 22B)
- ATP5MK (ATP synthase membrane subunit k)
- CFAP36 (cilia and flagella associated protein 36)
- NRIP1 (nuclear receptor interacting protein 1)
- INHBE (inhibin subunit beta E)
- SH3RF1 (SH3 domain containing ring finger 1)
- PPM1N (protein phosphatase, Mg2+/Mn2+ dependent 1N (putative))
- FRMD5 (FERM domain containing 5)
- PSMD10 (proteasome 26S subunit, non-ATPase 10)
- MCOLN1 (mucolipin TRP cation channel 1)
- MAP1S (microtubule associated protein 1S)
- THEM4 (thioesterase superfamily member 4)
- MOXD1 (monooxygenase DBH like 1)
- STAT6 (signal transducer and activator of transcription 6)
- NOL4 (nucleolar protein 4)
- COCH (cochlin)
- RNF220 (ring finger protein 220)
- GTF3C5 (general transcription factor IIIC subunit 5)
- CFAP43 (cilia and flagella associated protein 43)
- NAPG (NSF attachment protein gamma)
- KCNAB2 (potassium voltage-gated channel subfamily A regulatory beta subunit 2)
- ZNF205 (zinc finger protein 205)
- FOXP4 (forkhead box P4)

Gene set: GLMP
glycosylated lysosomal membrane protein.  (NCBI Entrez Gene Database, 112770)
